trichostatin A-1050
Homo sapiens, Harmonizome dataset CMAP Signatures of Differentially Expressed Genes for Small Molecules

Set type: small molecule perturbation
Association: gene-small molecule associations by differential expression of gene following small molecule perturbation
Measurement: gene expression by microarray

Increased expression (99):
- AAMDC (adipogenesis associated Mth938 domain containing)
- ADD3 (adducin 3)
- AHNAK2 (AHNAK nucleoprotein 2)
- ALAS1 (5'-aminolevulinate synthase 1)
- ALDOC (aldolase, fructose-bisphosphate C)
- BCL6 (BCL6 transcription repressor)
- BMERB1 (bMERB domain containing 1)
- BNIP3L (BCL2 interacting protein 3 like)
- BTN2A2 (butyrophilin subfamily 2 member A2)
- CALCOCO1 (calcium binding and coiled-coil domain 1)
- CBLB (Cbl proto-oncogene B)
- CCDC28A (coiled-coil domain containing 28A)
- CDKN2D (cyclin dependent kinase inhibitor 2D)
- CORO1A (coronin 1A)
- CPM (carboxypeptidase M)
- CRISPLD2 (cysteine rich secretory protein LCCL domain containing 2)
- CSRP2 (cysteine and glycine rich protein 2)
- CYB5R1 (cytochrome b5 reductase 1)
- CYLD (CYLD lysine 63 deubiquitinase)
- DEGS1 (delta 4-desaturase, sphingolipid 1)
- DHRS2 (dehydrogenase/reductase 2)
- DLX2 (distal-less homeobox 2)
- DNAJB4 (DnaJ heat shock protein family (Hsp40) member B4)
- DNAJC12 (DnaJ heat shock protein family (Hsp40) member C12)
- DNAJC6 (DnaJ heat shock protein family (Hsp40) member C6)
- DYRK3 (dual specificity tyrosine phosphorylation regulated kinase 3)
- EAF2 (ELL associated factor 2)
- EFNA3 (ephrin A3)
- EFNB3 (ephrin B3)
- ELOVL4 (ELOVL fatty acid elongase 4)
- EPAS1 (endothelial PAS domain protein 1)
- EXTL2 (exostosin like glycosyltransferase 2)
- FSCN1 (fascin actin-bundling protein 1)
- FYN (FYN proto-oncogene, Src family tyrosine kinase)
- GCHFR (GTP cyclohydrolase I feedback regulator)
- GEM (GTP binding protein overexpressed in skeletal muscle)
- GLRX (glutaredoxin)
- GLS (glutaminase)
- GTF2B (general transcription factor IIB)
- HEY1 (hes related family bHLH transcription factor with YRPW motif 1)
- HSPA2 (heat shock protein family A (Hsp70) member 2)
- INSIG1 (insulin induced gene 1)
- KIAA0513 (KIAA0513)
- KIF5C (kinesin family member 5C)
- LIMA1 (LIM domain and actin binding 1)
- LMCD1 (LIM and cysteine rich domains 1)
- MAP1B (microtubule associated protein 1B)
- MAP1LC3B (microtubule associated protein 1 light chain 3 beta)
- MAPRE2 (microtubule associated protein RP/EB family member 2)
- MBNL2 (muscleblind like splicing regulator 2)
- MLF1 (myeloid leukemia factor 1)
- MLLT11 (MLLT11 transcription factor 7 cofactor)
- MMD (monocyte to macrophage differentiation associated)
- MT2A (metallothionein 2A)
- MXI1 (MAX interactor 1, dimerization protein)
- NEDD9 (neural precursor cell expressed, developmentally down-regulated 9)
- NEK1 (NIMA related kinase 1)
- NEU1 (neuraminidase 1)
- NME7 (NME/NM23 family member 7)
- NPC1 (NPC intracellular cholesterol transporter 1)
- NPL (N-acetylneuraminate pyruvate lyase)
- OPTN (optineurin)
- PCYOX1L (prenylcysteine oxidase 1 like)
- PKIA (cAMP-dependent protein kinase inhibitor alpha)
- PPARD (peroxisome proliferator activated receptor delta)
- PPM1E (protein phosphatase, Mg2+/Mn2+ dependent 1E)
- PRPH (peripherin)
- RAB11FIP1 (RAB11 family interacting protein 1)
- RAB8B (RAB8B, member RAS oncogene family)
- REEP1 (receptor accessory protein 1)
- RGL1 (ral guanine nucleotide dissociation stimulator like 1)
- RPS6KA5 (ribosomal protein S6 kinase A5)
- RTN2 (reticulon 2)
- SAT1 (spermidine/spermine N1-acetyltransferase 1)
- SERPINB9 (serpin family B member 9)
- SFXN3 (sideroflexin 3)
- SH3BGR (SH3 domain binding glutamate rich protein)
- SH3GL3 (SH3 domain containing GRB2 like 3, endophilin A3)
- SLC17A5 (solute carrier family 17 member 5)
- SLC31A2 (solute carrier family 31 member 2)
- SNN (stannin)
- SSBP2 (single stranded DNA binding protein 2)
- ST3GAL5 (ST3 beta-galactoside alpha-2,3-sialyltransferase 5)
- STX2 (syntaxin 2)
- STXBP1 (syntaxin binding protein 1)
- TAOK3 (TAO kinase 3)
- TNFAIP8 (TNF alpha induced protein 8)
- TRIM2 (tripartite motif containing 2)
- TSPAN5 (tetraspanin 5)
- TUBA4A (tubulin alpha 4a)
- TUFT1 (tuftelin 1)
- TXNIP (thioredoxin interacting protein)
- UBE2H (ubiquitin conjugating enzyme E2 H)
- ULBP2 (UL16 binding protein 2)
- WDR19 (WD repeat domain 19)
- WDR47 (WD repeat domain 47)
- WIPI1 (WD repeat domain, phosphoinositide interacting 1)
- ZDHHC11 (zDHHC palmitoyltransferase 11)
- ZNF204P (zinc finger protein 204, pseudogene)

Decreased expression (100):
ACKR3, ADNP, AMIGO2, AP5S1, BANP, BCAR3, BMPR1A, BRINP3, CBFA2T3, CCND1, CDC50B, CDKN1B, CDT1, COIL, CTCF, CTDSP1, CUL1, CXCL12, DENND4B, DKK1, EFNA1, EGR3, ESRP2, FAIM, FBXW4,
FJX1, GABPB1, GATA3, GMEB2, GTF2I, HIRIP3, HMGXB4, IFNGR2, INHBB, IRS1, IRX5, KAT6B, KEAP1, KIF15, KMT5B, LAMA5, LANCL2, LMNB1, LRP8, LUC7L2, MCM9, MEPCE, METTL1, MSL1, MYC,
MYD88, NACC2, NCOA6, NPY1R, NRIP1, NUAK1, POGK, PPRC1, PRR15L, RASGRP1, RBM23, REV3L, RGS19, RIPPLY3, RPRD2, RRS1, SCAF8, SETD1B, SLC35F2, SMAGP, SREK1, SRSF4, STAG1, STC2, TACC2,
TLCD3A, TMPO, TOE1, TPBG, TRIB3, TRIM16, TRIM8, TRPS1, TSKU, UBL4A, UBXN8, USP16, UTP20, VPS54, WDR43, XBP1, YAP1, ZBED5, ZC3H4, ZFHX3, ZHX2, ZIC1, ZMIZ1, ZNF692, ZZZ3
